Gene set: brinzolamide-5016
Species: Homo sapiens
Database: Harmonizome dataset CMAP Signatures of Differentially Expressed Genes for Small Molecules
Set type: small molecule perturbation
Association: gene-small molecule associations by differential expression of gene following small molecule perturbation
Measurement: gene expression by microarray

Increased expression (99):
- ALS2CL (ALS2 C-terminal like)
- EPHB6 (EPH receptor B6)
- S100A8 (S100 calcium binding protein A8)
- IL6ST (interleukin 6 cytokine family signal transducer)
- TLR5 (toll like receptor 5)
- DOK1 (docking protein 1)
- KLHL22 (kelch like family member 22)
- FKBP1B (FKBP prolyl isomerase 1B)
- VASH2 (vasohibin 2)
- ERN2 (endoplasmic reticulum to nucleus signaling 2)
- IL1B (interleukin 1 beta)
- ZNF230 (zinc finger protein 230)
- CCDC71 (coiled-coil domain containing 71)
- ABCC3 (ATP binding cassette subfamily C member 3)
- ALCAM (activated leukocyte cell adhesion molecule)
- PPP3R1 (protein phosphatase 3 regulatory subunit B, alpha)
- ITIH2 (inter-alpha-trypsin inhibitor heavy chain 2)
- H6PD (hexose-6-phosphate dehydrogenase/glucose 1-dehydrogenase)
- TUBA3C (tubulin alpha 3c)
- CAPN9 (calpain 9)
- FKBP8 (FKBP prolyl isomerase 8)
- LOC644450
- BAX (BCL2 associated X, apoptosis regulator)
- CXCR4 (C-X-C motif chemokine receptor 4)
- PPP2R5B (protein phosphatase 2 regulatory subunit B'beta)
- SPINK4 (serine peptidase inhibitor Kazal type 4)
- H2AX (H2A.X variant histone)
- PIP5K1A (phosphatidylinositol-4-phosphate 5-kinase type 1 alpha)
- SLC16A4 (solute carrier family 16 member 4)
- OGA (O-GlcNAcase)
- GJA9 (gap junction protein alpha 9)
- GK (glycerol kinase)
- TM4SF4 (transmembrane 4 L six family member 4)
- CDH8 (cadherin 8)
- KHSRP (KH-type splicing regulatory protein)
- MEG3 (maternally expressed 3)
- MFAP2 (microfibril associated protein 2)
- EXPH5 (exophilin 5)
- KCNH2 (potassium voltage-gated channel subfamily H member 2)
- GPR22 (G protein-coupled receptor 22)
- OAS3 (2'-5'-oligoadenylate synthetase 3)
- IDH2 (isocitrate dehydrogenase (NADP(+)) 2)
- PRKAR1B (protein kinase cAMP-dependent type I regulatory subunit beta)
- CCNO (cyclin O)
- IL1RAP (interleukin 1 receptor accessory protein)
- ATP8A2 (ATPase phospholipid transporting 8A2)
- IRF9 (interferon regulatory factor 9)
- PEX5L (peroxisomal biogenesis factor 5 like)
- LMAN1 (lectin, mannose binding 1)
- ADAM22 (ADAM metallopeptidase domain 22)
- IRS2 (insulin receptor substrate 2)
- KIFC1 (kinesin family member C1)
- PPIL2 (peptidylprolyl isomerase like 2)
- SZT2 (SZT2 subunit of KICSTOR complex)
- ISG15 (ISG15 ubiquitin like modifier)
- TRD (T cell receptor delta locus)
- JPT2 (Jupiter microtubule associated homolog 2)
- AP2B1 (adaptor related protein complex 2 subunit beta 1)
- OR2H2 (olfactory receptor family 2 subfamily H member 2)
- DMPK (DM1 protein kinase)
- FGFR1 (fibroblast growth factor receptor 1)
- ACBD4 (acyl-CoA binding domain containing 4)
- SERPINB8 (serpin family B member 8)
- PLEKHF1 (pleckstrin homology and FYVE domain containing 1)
- NEAT1 (nuclear paraspeckle assembly transcript 1)
- IFITM1 (interferon induced transmembrane protein 1)
- STRA6 (signaling receptor and transporter of retinol STRA6)
- RAD23B (RAD23 nucleotide excision repair protein B)
- SRRM2 (serine/arginine repetitive matrix 2)
- TMEM45A (transmembrane protein 45A)
- TMEM63A (transmembrane protein 63A)
- MAST3 (microtubule associated serine/threonine kinase 3)
- BMP5 (bone morphogenetic protein 5)
- SH2D2A (SH2 domain containing 2A)
- MED1 (mediator complex subunit 1)
- MAPK10 (mitogen-activated protein kinase 10)
- MARS1 (methionyl-tRNA synthetase 1)
- FSCN1 (fascin actin-bundling protein 1)
- OTUB2 (OTU deubiquitinase, ubiquitin aldehyde binding 2)
- NDUFAF5 (NADH:ubiquinone oxidoreductase complex assembly factor 5)
- MARK4 (microtubule affinity regulating kinase 4)
- DOK5 (docking protein 5)
- DBT (dihydrolipoamide branched chain transacylase E2)
- HIC2 (HIC ZBTB transcriptional repressor 2)
- ATP6V1D (ATPase H+ transporting V1 subunit D)
- AQP3 (aquaporin 3 (Gill blood group))
- SNED1 (sushi, nidogen and EGF like domains 1)
- GM2A (ganglioside GM2 activator)
- IFI27 (interferon alpha inducible protein 27)
- ZNF37BP (zinc finger protein 37B, pseudogene)
- AVPR1A (arginine vasopressin receptor 1A)
- ITGB8 (integrin subunit beta 8)
- AP1S1 (adaptor related protein complex 1 subunit sigma 1)
- BMP4 (bone morphogenetic protein 4)
- RRBP1 (ribosome binding protein 1)
- ISL1 (ISL LIM homeobox 1)
- HIRA (histone cell cycle regulator)
- VIM (vimentin)
- ATP7A (ATPase copper transporting alpha)

Decreased expression (97):
- MAFG (MAF bZIP transcription factor G)
- CAPN15 (calpain 15)
- KIZ (kizuna centrosomal protein)
- CAMTA2 (calmodulin binding transcription activator 2)
- SCPEP1 (serine carboxypeptidase 1)
- L2HGDH (L-2-hydroxyglutarate dehydrogenase)
- ATF3 (activating transcription factor 3)
- BMP15 (bone morphogenetic protein 15)
- SLC9A2 (solute carrier family 9 member A2)
- MFSD12 (major facilitator superfamily domain containing 12)
- C1QTNF3 (C1q and TNF related 3)
- MINDY1 (MINDY lysine 48 deubiquitinase 1)
- EFNA3 (ephrin A3)
- SLIT2 (slit guidance ligand 2)
- FAM186A (family with sequence similarity 186 member A)
- FGL1 (fibrinogen like 1)
- NPR3 (natriuretic peptide receptor 3)
- SMA4
- B9D2 (B9 domain containing 2)
- FSTL3 (follistatin like 3)
- CYP4B1 (cytochrome P450 family 4 subfamily B member 1)
- CATSPERZ (catsper channel auxiliary subunit zeta)
- CNKSR1 (connector enhancer of kinase suppressor of Ras 1)
- TRAF2 (TNF receptor associated factor 2)
- LRRC61 (leucine rich repeat containing 61)
- RASSF2 (Ras association domain family member 2)
- NEUROD4 (neuronal differentiation 4)
- RPH3AL (rabphilin 3A like (without C2 domains))
- MMP2 (matrix metallopeptidase 2)
- PRF1 (perforin 1)
- TRDMT1 (tRNA aspartic acid methyltransferase 1)
- STAG3L1 (STAG3 cohesin complex component like 1 (pseudogene))
- SPINK5 (serine peptidase inhibitor Kazal type 5)
- NUDT18 (nudix hydrolase 18)
- PLA2G3 (phospholipase A2 group III)
- XAB2 (XPA binding protein 2)
- C14orf93 (chromosome 14 open reading frame 93)
- TRPM4 (transient receptor potential cation channel subfamily M member 4)
- IGSF1 (immunoglobulin superfamily member 1)
- FAM120C (family with sequence similarity 120 member C)
- LINC03124 (long independently transcribed non-coding RNA 3124)
- FAAP100 (FA core complex associated protein 100)
- CAMK4 (calcium/calmodulin dependent protein kinase IV)
- FRMD1 (FERM domain containing 1)
- NPY5R (neuropeptide Y receptor Y5)
- SMPD2 (sphingomyelin phosphodiesterase 2)
- ZNF442 (zinc finger protein 442)
- TSPYL2 (TSPY like 2)
- TAF15 (TATA-box binding protein associated factor 15)
- ALOX15 (arachidonate 15-lipoxygenase)
- DMTN (dematin actin binding protein)
- THBS3 (thrombospondin 3)
- MYOZ3 (myozenin 3)
- ZNF574 (zinc finger protein 574)
- LOC390998
- ARRB1 (arrestin beta 1)
- PLEKHM2 (pleckstrin homology and RUN domain containing M2)
- BTF3P11 (basic transcription factor 3 pseudogene 11)
- EPPK1 (epiplakin 1)
- ONECUT2 (one cut homeobox 2)
- POMT2 (protein O-mannosyltransferase 2)
- GABRB2 (gamma-aminobutyric acid type A receptor subunit beta2)
- MATK (megakaryocyte-associated tyrosine kinase)
- ZDHHC11 (zDHHC palmitoyltransferase 11)
- LAMA3 (laminin subunit alpha 3)
- KDM8 (lysine demethylase 8 (putative))
- AXIN1 (axin 1)
- HDAC5 (histone deacetylase 5)
- KREMEN2 (kringle containing transmembrane protein 2)
- ZNF639 (zinc finger protein 639)
- XDH (xanthine dehydrogenase)
- MACF1 (microtubule actin crosslinking factor 1)
- ZNF862 (zinc finger protein 862)
- STIM1 (stromal interaction molecule 1)
- PLEKHO2 (pleckstrin homology domain containing O2)
- SLC47A1 (solute carrier family 47 member 1)
- C8ORF60
- TNRC6B (trinucleotide repeat containing adaptor 6B)
- SLN (sarcolipin)
- PIK3R2 (phosphoinositide-3-kinase regulatory subunit 2)
- B3GALT4 (beta-1,3-galactosyltransferase 4)
- TCTN2 (tectonic family member 2)
- CAPN5 (calpain 5)
- CIDEB (cell death inducing DFFA like effector b)
- LHX6 (LIM homeobox 6)
- NKX3-2 (NK3 homeobox 2)
- TCP10L3 (t-complex 10 like 3 (pseudogene))
- ALPK1 (alpha kinase 1)
- KLHL36 (kelch like family member 36)
- PDE8B (phosphodiesterase 8B)
- KDM7A (lysine demethylase 7A)
- PRRG4 (proline rich and Gla domain 4)
- SCN1B (sodium voltage-gated channel beta subunit 1)
- DOC2A (double C2 domain alpha)
- GNAZ (G protein subunit alpha z)
- KCNS1 (potassium voltage-gated channel modifier subfamily S member 1)
- BLNK (B cell linker)
